Organism: Mus musculus (genes given as human orthologs)
Source: ChEA3 benchmark signatures
Content: genes that go up after a single transcription factor is knocked out, knocked down or overexpressed (GEO study)

Genes (230):
XPR1, DNAAF10, NPM1, PSMB6, RAC1, GAP43, LY6H, RPS24, SEC61B, ARF4, U2AF1, WDR6, PTGDS, PTMS, RPS28, RPL10A, CIRBP, STMN2, SLC1A4, MARCKS, HSBP1, HMGN1, RPL6, RPL36, DDX39B,
MAGED1, MAGED2, RPLP0, COL1A1, NFIB, SNRPE, CCN3, HMGB3, RPS5, ARPC2, H2AC6, SRSF2, BANF1, RPL37, HNRNPA2B1, RPS19, RBM3, ACTB, PLK2, RPS23, PDCD4, STMN4, SH3BGRL, SUMO3, DYNLL1,
RPS4X, LDHA, DSCAML1, ATP5IF1, TMSB4X, PTMA, RPL13, SNX4, TPGS2, NDUFA7, TUBB3, CNN3, PKIA, AGRN, RACK1, RNF5, SPP1, EHMT2, ARPC3, RPL5, COPS6, PPP2R1A, WDR13, BTF3, PDHA1,
RPL21, PPIB, MACF1, S100A13, RPL41, PPP2R5C, DBI, YBX1, FABP5, MRPL52, PSD, RPL27A, ST6GALNAC5, ERH, TPT1, RPS10, RAN, PGRMC1, RPL3, TUBA1B, SNRPD2, RPS7, PCBP1, NSG2, RPS2,
RPL19, PFN2, RPS15A, PJA1, PSMA6, ARF1, THRA, DPYSL3, RPL7, MEF2C, PTPRZ1, SRSF6, RPL7A, SMARCC1, NUCLEOLIN, SAR1A, SEC61A2, LAPTM4A, RPL37A, GNG5, SNCA, MLLT11, PSMB3, AKR1A1, NRAS,
TUBB2A, PISD, SSX2IP, CRMP1, MAPT, PCDHA2, NDN, HAP1, SOX4, CALM3, AQP4, ISLR, BZW2, BASP1, CAMK2B, RPL10, PPP2R2B, RPL8, SSBP2, CTNND2, SLC3A2, JPT1, FABP7, HINT1, S100A6,
MORF4L2, STMN1, ATXN10, APCDD1, ACTG1, MARCHF6, SOX11, STX1A, CDK4, ALG2, RPL28, EWSR1, DEAF1, RPS3, CTNNB1, ATP6V1G1, GLO1, GH1, NNAT, SNU13, RPLP1, CD200, GNB2, MARCKSL1, RPL18,
CD24, MEG3, GNG3, SLC4A3, TRIM28, PPP1R14B, B4GALT2, SEPTIN9, HK1, PARK7, H3-3B, UCHL1, CPNE6, NDUFB6, H2AZ2, PABPC1, CADM1, SOX2, RPS26, VBP1, TCF4, PRMT1, RANBP1, RBBP7, SEC61G,
COL1A2, EEF1A1, NCAM1, FLOT1, TMSB10, IGFBP2, RPS11, DSTN, ANAPC5, DCX, SNRPG, PTPRS, RPS27A, RPS6, EID1, CCT4, SELENOT, TUBA1A, TUBA1C, PAFAH1B1, SLC7A5, GNAI3, DLX1, RPL34, DNAJA1,
REEP1, COPA, UBL5, H19, RPL23A

Experiment: NFIA DEFICIENCY MOUSE GSE4623 CREEDSID GENE 667 UP
